Organism: Homo sapiens
Source: Enrichr library LINCS L1000 Chem Pert Consensus Sigs
Set type: genes differentially expressed after treatment with a drug or compound
Resource: https://maayanlab.cloud/sigcom-lincs/#/Download

Up-regulated or higher (249):
ABCC5 ADA2 ADCY1 ADD3 AFF1 AFP AHNAK AK4 AKAP12 AKAP9 ALDH18A1 ALDH2 ALDH3B2 ALDOC ANO1 ANPEP ATOX1 ATP2A3 ATP5MC2 ATP6V0B BIRC2 BNIP3 BST2 C4BPB CALML5
CAV2 CCL5 CCND3 CCR2 CCR7 CD180 CDA CEP350 CFB CGRRF1 CHIC2 CITED2 CLGN CLIC3 CLU CNOT4 COL15A1 COXFA4L2 CPB1 CPS1 CREB3L2 CRIP1 CRIP2 CRISP3 CUL1
CUTA CXCL9 CYFIP2 DAXX DCPH1 DEPTOR DHDDS DHRS1 DHRS2 DMD DNAJC1 DPYD DSP DUSP22 DUSP5 ECPAS EFNA1 EGFR EIF4EBP2 ENPP1 EPB41L4B EPHX1 ESR1 FAM162A FGF13
FGG FGL2 FKBP5 FLVCR2 FMR1 FOXC1 FST FYB1 GALNT3 GANAB GAS2 GAS6 GDPD3 GLUL GNAS GNPTAB GOLGA8A GOLT1B GPC3 GPI GPX3 GRB14 GRN GSTK1 GTPBP8
HIC2 HIGD2A HLA-DPB1 HMGA2 IGF2BP3 IGFBP1 IKZF1 IL13RA1 IL6ST IL7R INHBB IQGAP2 JADE2 JAG1 KAT6B KIF1B KIF20A KMO KRAS KRT14 KRT7 KYNU L1CAM LAPTM4A LBH
LDLRAP1 LEPROTL1 LRCH4 LTF MAFB MAGEA12 MAGEA3 MAGEA6 MAL MAMLD1 MAP4K4 MBNL1 MDFIC MDK MEIS2 MKNK2 MRPS16 MSH6 MXI1 NAGK NCOA2 NETO2 NHERF1 NID2 NOTCH2
NPC2 NPR3 NR2F2 NR2F6 NSDHL OPN3 OS9 OXA1L PARP12 PBK PCYOX1 PDCD4 PDE1A PDGFC PDLIM4 PEG10 PEG3 PGD PHACTR2 PIAS1 PIK3CD PIP PITX1 PLAAT2 PLAAT3
PLAAT4 PLOD1 PLOD2 PLXNA3 PRKACB PROM1 PSCA PTGER3 PYGL RAP2C RBP1 RBP4 REEP1 RGS4 RMI1 RNF130 RNF138 RRM2 S100A7 SCARA3 SCGB2A2 SEC24A SECTM1 SEMA3B SERPINA1
SFRP1 SGCE SHTN1 SKAP2 SLC10A3 SLC1A1 SLC39A6 SLPI SMC1A SMYD2 SPR SSR4 ST6GALNAC2 STC1 SUCO SVIL TBC1D9 TBL1X TDRD7 TECR TES TFF1 TFPI TFPI2 TGM1
TIMM9 TIPARP TMSB15A TMT1A TNFSF10 TNIP1 TNS1 TNS3 TOB1 TP53BP2 TRPS1 UCP2 UGDH UGP2 USO1 VAV3 VTCN1 WBP1L WDR44 WIPF1 ZCCHC14 ZNF148 ZNF185 ZNF189

Down-regulated or lower (247):
ACOT9, ACP6, ACSL5, ACTA1, ADAMTS1, ADH5, ADRB2, AEBP1, AGT, AK5, ALDH1A3, ALDH3A2, ALOX5AP, AQP4, ARNT2, ASCL1, ATP10B, ATP1A2, ATP2A2, AUTS2, BAALC, BCL2A1, BDH2, BEX3, CCDC86,
CCL20, CCL4, CCN2, CCND1, CD69, CD9, CDH11, CDH17, CDK2AP1, CEACAM5, CEACAM6, CEMIP, CFI, CFTR, CH25H, CHAC1, CHI3L1, CIT, CKM, CLC, CLCA1, CLEC2B, COG2, COLEC12, CPA3,
CTSG, CX3CR1, CXCL1, CXCL14, CXCL2, CXCL3, CXCL5, CXCL6, CXCL8, CYB5A, CYP1A1, CYP1A2, CYP3A5, DDX21, DDX3Y, DEPP1, DIMT1, DKK3, DLC1, DOK5, EAF2, ECM1, EDNRB, EEF1A2, EGR3,
EIF1AY, ENC1, ENOPH1, ENPP2, EPHB3, EREG, ERG, ETS2, FABP6, FABP7, FAR2, FCGBP, FERMT1, FEZ1, FHL1, FOXF1, G0S2, GABRB1, GAL, GDF15, GFAP, GJA1, GPM6A, GRB7, GSDMB,
GUCY1B1, HEPH, HOPX, HPGD, HSD11B1, HSPB8, ICA1, ID1, ID4, IGFBP3, IL13RA2, IL1A, IL1B, IL1RN, IRF6, JCHAIN, JUN, KDM5D, KLK2, KRT20, KRT23, LAMB3, LAPTM5, LAT2, LEFTY1,
LGALS1, LGALS4, LPXN, MAP2K6, MAP7, MARCKSL1, MLC1, MME, MMP1, MMP12, MMP3, MMP7, MSX1, MT1M, MTCL1, MXRA7, MYBPC1, MYC, MYL2, NAE1, NAMPT, NDUFA9, NES, NKX2-1, NNMT,
NOX1, NPY, NTRK2, OLFM4, OPHN1, PAQR6, PCSK1, PDE4B, PDGFD, PDGFRA, PEA15, PFKM, PHGDH, PKP1, PLA2G2A, PLA2G4C, PLEK2, PLS1, PMAIP1, POPDC3, PRUNE2, PSAT1, PTGDS, PTPRE, PTPRN2,
PUF60, QPCT, RAB40B, RCN2, REG1B, RELB, REXO2, RFTN1, RGCC, RHOBTB3, RHOH, RNASE1, RNASE2, RPIA, RPS4Y1, RTN2, RUBCNL, S100A8, SCG2, SCGB1A1, SCRG1, SEL1L3, SEMA5A, SERPINB5, SH3BGR,
SIRT3, SLC12A2, SLC2A5, SLC39A8, SLC7A11, SLC7A5, SMYD3, SOCS2, SOD2, SOX9, SPATA20, SPINK1, SPINK2, SPINK4, SPON2, SPRY1, SPRY2, SRC, SRGN, SSBP2, STEAP1, SV2A, SWAP70, TBX3, TIAM1,
TLR4, TMC5, TMEM100, TMEM158, TMEM47, TMPRSS2, TNFAIP6, TNFRSF11B, TNFRSF21, TOR1A, TSPAN12, TSPAN7, TSPAN8, TTYH1, TUBB2B, USP9Y, UTP18, VAMP1, WDR77, XYLT1, YBX3, ZW10

Set: Betamethasone-Dipropionate
